# BRD-U60236422_WH-4-025_HEPG2_24_h_3.33_um

Organism: Homo sapiens
Source: Harmonizome dataset LINCS L1000 CMAP Signatures of Differentially Expressed Genes for Small Molecules
Set type: small molecule perturbation
Association: gene-small molecule associations by differential expression of gene following small molecule perturbation
Measurement: gene expression by L1000 assay

Increased expression (51):
- 1060P11.3
- ABCA8 (ATP binding cassette subfamily A member 8)
- AKR1C1 (aldo-keto reductase family 1 member C1)
- AKR1C2 (aldo-keto reductase family 1 member C2)
- ALOX5AP (arachidonate 5-lipoxygenase activating protein)
- AMACR (alpha-methylacyl-CoA racemase)
- ASS1 (argininosuccinate synthase 1)
- AUTS2 (activator of transcription and developmental regulator AUTS2)
- CCL5 (C-C motif chemokine ligand 5)
- CEACAM5 (CEA cell adhesion molecule 5)
- CEACAM7 (CEA cell adhesion molecule 7)
- CELF2 (CUGBP Elav-like family member 2)
- CES1 (carboxylesterase 1)
- CLIC5 (CLIC family member 5)
- CYP2B7P (cytochrome P450 family 2 subfamily B member 7, pseudogene)
- DACH1 (dachshund family transcription factor 1)
- DDX3Y (DEAD-box helicase 3 Y-linked)
- DMD (dystrophin)
- DTX4 (deltex E3 ubiquitin ligase 4)
- EIF1AY (eukaryotic translation initiation factor 1A Y-linked)
- EPHB2 (EPH receptor B2)
- FCGBP (Fc gamma binding protein)
- GOLGA8H (golgin A8 family member H)
- GSTA4 (glutathione S-transferase alpha 4)
- HMGCS2 (3-hydroxy-3-methylglutaryl-CoA synthase 2)
- ID4 (inhibitor of DNA binding 4)
- KDM5D (lysine demethylase 5D)
- LIMCH1 (LIM and calponin homology domains 1)
- MAP2K6 (mitogen-activated protein kinase kinase 6)
- MDFIC (MyoD family inhibitor domain containing)
- MEF2C (myocyte enhancer factor 2C)
- MLLT3 (MLLT3 super elongation complex subunit)
- MX1 (MX dynamin like GTPase 1)
- MYH11 (myosin heavy chain 11)
- NR3C1 (nuclear receptor subfamily 3 group C member 1)
- OAS1 (2'-5'-oligoadenylate synthetase 1)
- OLFM4 (olfactomedin 4)
- PDGFD (platelet derived growth factor D)
- PDHX (pyruvate dehydrogenase complex component X)
- PSAP (prosaposin)
- PTN (pleiotrophin)
- RHOBTB3 (Rho related BTB domain containing 3)
- SATB1 (SATB homeobox 1)
- SCD (stearoyl-CoA desaturase)
- SPON1 (spondin 1)
- SRD5A1 (steroid 5 alpha-reductase 1)
- TCTA (T cell leukemia translocation altered)
- TKT (transketolase)
- TNFSF10 (TNF superfamily member 10)
- XYLT1 (xylosyltransferase 1)
- ZNF395 (zinc finger protein 395)

Decreased expression (38):
- CCN1 (cellular communication network factor 1)
- LYZ (lysozyme)
- DKK1 (dickkopf Wnt signaling pathway inhibitor 1)
- F5 (coagulation factor V)
- NNMT (nicotinamide N-methyltransferase)
- EREG (epiregulin)
- LTF (lactotransferrin)
- PHLDA1 (pleckstrin homology like domain family A member 1)
- TNFRSF12A (TNF receptor superfamily member 12A)
- ODC1 (ornithine decarboxylase 1)
- PFKP (phosphofructokinase, platelet)
- VAT1 (vesicle amine transport 1)
- TM4SF4 (transmembrane 4 L six family member 4)
- IFRD2 (interferon related developmental regulator 2)
- ANXA10 (annexin A10)
- COL1A1 (collagen type I alpha 1 chain)
- ADM (adrenomedullin)
- SOX9 (SRY-box transcription factor 9)
- SERPINB1 (serpin family B member 1)
- GRWD1 (glutamate rich WD repeat containing 1)
- DDAH1 (dimethylarginine dimethylaminohydrolase 1)
- SLC6A14 (solute carrier family 6 member 14)
- TACSTD2 (tumor associated calcium signal transducer 2)
- SERPINE1 (serpin family E member 1)
- RBP1 (retinol binding protein 1)
- DDX21 (DExD-box helicase 21)
- ACTN1 (actinin alpha 1)
- GYG1 (glycogenin 1)
- ANXA3 (annexin A3)
- KRT8 (keratin 8)
- TM4SF1 (transmembrane 4 L six family member 1)
- OAT (ornithine aminotransferase)
- GPRC5A (G protein-coupled receptor class C group 5 member A)
- AKAP12 (A-kinase anchoring protein 12)
- DUSP6 (dual specificity phosphatase 6)
- TFPI (tissue factor pathway inhibitor)
- IER3 (immediate early response 3)
- TNC (tenascin C)
